Organism: Homo sapiens
Source: Harmonizome dataset NIBR DRUG-seq U2OS MoA Box Gene Expression Profiles
Set type: drug perturbation
Association: gene-drug perturbation associations by differential expression of gene following drug perturbation
Measurement: gene expression by RNA-seq

Increased expression (1):
- MYL6 (myosin light chain 6)

Gene list: AC-02-SI74_0.1uM
Dose=0.1uM, N-(3,5-dichlorophenyl)guanidine, 5-HT3 Receptor agonist ligands targeting HTR3B, HTR3C, HTR3D, HTR3E (Novartis, 12253688)
Link: https://pubchem.ncbi.nlm.nih.gov/compound/12253688
